CRCGN017_MCF10A.TP53.M_24H:O20
Homo sapiens, Harmonizome dataset Carcinogenome Chemical Perturbation Carcinogenicity Signatures

1-naphthylamine 34.22 um perturbation at 24 h in MCF10A.TP53.M (Carcinogenome)

Set type: small molecule perturbation
Association: gene-small molecule perturbation associations by differential expression of gene following small molecule perturbation
Measurement: gene expression by L1000 assay

Increased expression (354):
SPAG4, KLHL21, E2F2, FGF8, MYH13, HOXD12, ABCC5, NMUR1, TSSK2, AMDHD2, PPP1R2C, ANGPT4, SOX1, POU4F3, NEUROG2, TEF, FSCN2, FOXB1, LINS1, TEX13A, SPATA31A3, GSC2, DOT1L, NACA2, RAB21,
LBX1, TSSK1B, SPATA1, MMP1, LYN, MRPS18C, HCRTR1, ALX4, CBARP, SNTG2, TAF7L, KCNH1, PTTG2, TREH, SOX14, LGMN, CDX4, MLLT1, SHH, OR10C1, GALR2, FOXD3, FBXO24, GPR68, SSTR5,
NKX6-1, DUSP21, CYLC2, KMT2D, ADGRB1, PITPNM3, DGKQ, EPHA5, MMP2, TRPC5, KCNK13, PAX3, XCR1, ANKS1B, RFXAP, FN3K, CABP2, GSG1, ZNRF4, SLC26A1, PPP1R37, ACE, TLX3, SCRT1, POU3F3,
OMP, SSTR1, MC3R, GRIN2D, TEX28, PLEKHH3, RSPH6A, GUCY2F, ELOA2, PCDHGA11, SLC52A1, TMEM223, KCNQ4, RAPSN, WNT3, PXDNL, PPARGC1B, PRDM9, ADRB1, OR10H2, MRLN, GPR27, TEX12, CNTNAP3B, ETV2,
EFNA2, DRD3, IRGC, ADRA1B, ATXN7L1, CBX2, AKAP4, ACTL7A, GNRH2, RERGL, LOC102724652, HOXA6, RCVRN, JPH3, OXT, AANAT, RBPJL, ZNF549, TNP2, LRIT1, HOXA10, LATS1, ZNF80, ADRA1D, CRYBA1,
PPIAL4H, DCHS2, ZNF407, PCDHA2, OR1A2, HCN4, KLK15, GTPBP10, CACNA1E, LMTK2, MGAM2, DNAAF8, CAPN11, LGALS12, BMP4, ZNF480, C8G, HIC1, OR2J2, MYO15A, FAM135A, LINC02854, CFAP46, H1-1, TULP1,
MTMR7, POU6F2, CATSPERG, RFPL1, RPRM, ZNF37A, IFT54, AMELX, SPICE1, MAFK, DRD4, RAPGEF1, SAMD4B, TP73, CRHR2, ZXDB, CYSLTR1, SLC18A3, FAM13C, H4C7, ATP1B4, PBOV1, CRYBB1, DCC, IREB2,
DDX4, KCNQ3, MSH4, GRID2, PGK2, CDADC1, OR2W1, CCDC70, ERN1, LOC124900193, PDE6A, PRDM16, TLX2, UCP1, OCM2, ZFP91, SPATA31C1, WNT1, RXFP3, METTL16, MPIG6B, THAP9, VHL, RAD21L1, GNRH1,
MED31, ITGB1BP2, AGBL3, CCT8L2, HYOU1, PRRG3, ZNF81, TULP2, TRPM1, CATSPERZ, ABCB11, RAB40A, OTUD7B, ACOXL, DNASE1, CRYBA2, ACSM1, GBX2, LOC102723996, ZNF675, IFNA8, GJA9, ANP32D, ANKRD7, ZNF154,
TLL1, CHRNA9, CDKL1, PMFBP1, GPR32, CDH9, SOX30, KCNJ13, MMP27, NPAS1, CHRNA4, GNGT2, CYLC1, PCDHB8, OR2J3, CRYBA4, CDH20, GJA3, PLSCR2, GPR173, RASSF8, HCRT, TNP1, POU1F1, CHD6,
LMX1B, PSPN, OVOL3, ARHGAP11A, NTN1, OR1D4, SPAM1, ARHGEF38, RFX4, PKD2L2, ADAM18, LRRC3, EPB41L5, TRHR, SUV39H2, EMC10, VENTX, GRM2, SSX5, LAMB4, ANGPTL8, BRDT, PRM2, AIG1, CCR3,
MYH15, CENPQ, PLA2G2E, TREML2, FNDC11, IL12RB1, VPS50, GNGT1, OPN1MW3, FOXL1, BEND5, F2RL2, CCDC33, PDE12, NHERF2, PDE6C, ADM2, HOXB8, GCNT2, ADGB, DNAH17, DNAJC28, NOX3, AP4E1, NR2E3,
PRDM11, FSHR, GCM2, CACNA1S, KLHL11, GJA5, B3GALT1, IMPG1, GUCY2D, MAPK4, SPACA1, FGF16, PDHA2, ZNF132, PURG, S100A5, TACR3, MLNR, KIAA1549L, PPEF2, KCNH6, PAX4, GNG13, FZD8, ADRA1A,
COL19A1, PAPOLB, CMA1, CCKAR, TAS2R3, H2BC15, ZNF749, GLRA3, SPO11, SCT, EMX1, KISS1, OPRD1, ZBTB7B, GHSR, CLDN17, GDF10, TAS2R13, OR2F2, ETS1, SLC25A30, NRDE2, ADCY10, TSPAN2, ATP8B3,
CCIN, RASL10A, ACTN3, PYGO1

Decreased expression (8):
- CHMP4B (charged multivesicular body protein 4B)
- KRT14 (keratin 14)
- REXO2 (RNA exonuclease 2)
- DUSP14 (dual specificity phosphatase 14)
- TAC4 (tachykinin precursor 4)
- NLRP4 (NLR family pyrin domain containing 4)
- PCNA (proliferating cell nuclear antigen)
- PSRC1 (proline and serine rich coiled-coil 1)
